# MIR210 OE human GSE16962 sample 2971

Organism: Homo sapiens
Source: Enrichr library Gene Perturbations from GEO
Set type: genes differentially expressed after knockdown, knockout, mutation or overexpression of the named gene
Resource: http://www.ncbi.nlm.nih.gov/geo/

Up-regulated or higher (6):
AP5B1 EP300-AS1 IFI6 LOC101927746 MTA2 PIP5K1A

Down-regulated or lower (593):
AASDH, ABCA5, ABCE1, ABHD13, ABRAXAS1, ACADM, ACSL3, ADAM10, AGL, AGPAT5, AGPS, AHCTF1, AIMP1, ALKBH8, AMY2B, ANAPC4, ANGPT2, ANKMY2, ANKRD26, ANKRD50, ANLN, ANP32E, ANXA1, APC, APPL1,
ARFGEF1, ARFIP1, ARHGAP12, ARHGAP18, ARHGAP5, ARID4A, ARL13B, ARL5B, ARL6, ARRDC3, ARRDC4, ASCC3, ASNSD1, ATAD1, ATAD2, ATG4C, ATG5, ATL2, ATOSA, ATP13A3, ATP2B1, ATR, ATRX, BAZ1A, BBS12,
BBS7, BCAS2, BCAT1, BCHE, BCLAF1, BCLAF3, BDP1, BIRC2, BIRC6, BNIP2, BRCA2, BRCC3, BRIP1, BTAF1, BZW1, C18orf54, C21orf91, C2CD5, C5orf34, CAB39, CACNA2D1, CALCRL, CAND1, CAPN7, CBX3,
CCDC15, CCDC186, CCDC82, CCNE2, CCNL1, CCNT2, CCPG1, CCT6A3P, CD109, CD302, CD46, CDC50A, CDC7, CDK17, CEBPZ, CENPC, CENPE, CENPF, CENPU, CEP120, CEP170, CEP170P1, CEP192, CEP350, CEP55,
CEP57, CEP70, CFAP54, CFH, CFHR1, CFI, CHD1, CHUK, CKAP2L, CLK1, CMTR2, CNTRL, COPS2, CPAP, CPD, CRNKL1, CRYZ, CSE1L, CTDSPL2, CUL4B, CWC22, DCAF17, DCPH1, DCUN1D4, DDHD2,
DDIAS, DDX18, DDX21, DDX46, DDX60, DEK, DEMA1, DENND4A, DEPDC1, DHX29, DIS3, DLD, DLGAP5, DMTF1, DMXL1, DMXL2, DNA2, DNAJB14, DNAJB4, DNAJC10, DNM3OS, DNTTIP2, DPP8, DPY19L3, DYNLT3,
DYNLT5, ECHDC1, EDEM3, EEA1, EEIG2, EFCAB7, EIF2A, EIF3A, EIF4A2, EIF5B, EMC2, EMCN, ENPP4, EOGT, EPRS1, ESCO1, ESF1, EXOC5, EXOC6, FAM13B, FAM76B, FAR1, FBXO30, FER, FERRY3,
FGF2, FIGNL1, FKTN, FMR1, FNIP1, FPGT, FSTL5, FUBP1, FYTTD1, FZD6, G2E3, GABPA, GALNT1, GALNT7, GASK1B, GBP3, GEN1, GIN1, GIPC2, GNA13, GNAI3, GNL2, GOLGA6L5P, GOLGA8B, GOLGA8G,
GOLGA8H, GPBP1, GPD2, GRAMD1C, GSKIP, GXYLT1, HACE1, HAUS6, HCFC2, HEATR5A, HERC2P9, HIBCH, HLTF, HMMR, HNRNPA2B1, HNRNPU, HSPA13, HSPA4L, ICE1, ICE2, IDE, IFI16, IFI44, IFT88, IL6ST,
INSIG2, INTS13, INTS2, INTS8, ITGAV, ITPR2, JAK2, JKAMP, KBTBD8, KCTD3, KIF11, KIF14, KIF15, KIF18A, KIF21A, KIF3A, KIF5B, KITLG, KLHL15, KLHL4, KNL1, KNTC1, KPNA5, KTN1, LAMTOR3,
LARP4, LCOR, LIFR, LIG4, LINC00622, LINC01963, LINC02915, LMAN1, LOC100287515, LOC100288939, LOC100506076, LOC100506748, LOC100506948, LOC100507345, LOC100510649, LOC283357, LRCH2, LRRC34, LRRC49, LRRC58, LUC7L3, LY75, LYSMD3, MAGI2-AS3, MAN2A1,
MANEA, MAP4K3, MAP4K5, MAPK6, MBNL2, MCTP1, MEIS3P1, METAP2, METTL14, METTL18, METTL4, MFN1, MFSD8, MGAT4A, MIER3, MIR100HG, MIR155HG, MIR17HG, MIR181A2HG, MIR21, MIRLET7D, MMRN1, MMUT, MNS1, MOB1B,
MOB4, MOSPD2, MPDZ, MPHOSPH10, MPHOSPH9, MSANTD4, MSH2, MTERF1, MTERF2, MTF2, MTREX, MYEF2, MYSM1, NAA50, NAE1, NAMPT, NBN, NCAPG, NEDD1, NEDD4, NEK7, NEMF, NEXN, NFXL1, NIPBL,
NLGN1, NMD3, NOC3L, NOL8, NOP58, NR1D2, NRIP1, NSRP1, NUCB2, NUDCD1, NUF2, NUP107, NUP35, NXT2, ODR4, OMA1, OPA1, ORC3, OTOGL, OTUD6B, PAXBP1, PBK, PCM1, PCMTD1, PDIK1L,
PDS5A, PGAP1, PGM3, PHF20L1, PHF3, PHIP, PIBF1, PIGA, PIK3C2A, PIK3CA, PKD2, PLK4, PLOD2, PLS1, PNN, PNPLA8, POLA1, POLI, POLQ, POLR1F, POLR3G, POT1, PPIG, PPIL4, PPIP5K2,
PPP1R12A, PPP4R2, PPWD1, PRKACB, PRKCI, PROS1, PRP4K, PRPF39, PRPF40A, PSMA3-AS1, PTAR1, PTBP2, PUS7L, QSER1, R3HCC1L, RAB11FIP2, RAB8B, RABEP1, RABGGTB, RAD17, RAD50, RAI14, RANBP2, RANBP6, RASA1,
RASA2, RASSF8, RB1CC1, RBAK, RBBP8, RBM25, RBM41, RECQL, RESF1, RGPD4, RGPD8, RIOK2, RMI1, RND3, RNF13, RNF6, RO60, ROCK2, RPAP3, RPE, RPGR, RPS6KA3, RPS6KB1, RRM2B, RRP15,
RSF1, RSRC2, RSRP1, RWDD4, SACS, SAMD9, SAMD9L, SCAMP1, SCOC, SCP2, SCYL2, SEC62, SEC63, SECISBP2L, SENP6, SENP7, SEPTIN10, SERINC1, SETX, SF3B1, SGK3, SGO2, SHLD2, SHOC2, SHPRH,
SHTN1, SKIC3, SLC30A9, SLC35A3, SLC35A5, SLC38A2, SLC39A10, SLC4A7, SLC7A11, SLF1, SLK, SLTM, SMARCA5, SMARCAD1, SMC2, SMC3, SMC4, SMC5, SMC6, SNX13, SNX4, SOCS4, SPDL1, SPOPL, SRBD1,
SRP54, STAG2, STARD4, STK38L, SUCLA2, SUCO, TAF1A, TAF1D, TANK, TATDN1, TAX1BP1, TBC1D15, TBC1D23, TBK1, TFEC, TFPI, THAP9-AS1, THOC1, THOC2, THUMPD1, THUMPD2, TIA1, TLR3, TLR4, TMEM123,
TMEM168, TMEM263, TMTC3, TOGARAM1, TOP2B, TOPBP1, TPR, TRIM23, TRMT10C, TRMT11, TRMT13, TTC14, TTC3, TTK, TUT7, TVP23B, TWSG1, TXNDC16, U2SURP, UAP1, UBA5, UBA6, UBE2Q2, UBE2V2, UBLCP1,
UFM1, UPF2, UPF3B, USO1, USP1, USP15, USP16, USP45, USP47, USP8, USP9X, UTP14C, UTRN, VAMP7, VIM, VPS13A, VPS54, VRK2, WASHC4, WBP4, WDHD1, WDR35, WDR47, WRN, XIST,
XRN1, YOD1, YTHDC2, ZBED8, ZBTB41, ZDHHC20, ZEB1, ZFAND1, ZFY, ZHX1, ZNF112, ZNF117, ZNF12, ZNF146, ZNF148, ZNF195, ZNF227, ZNF23, ZNF260, ZNF267, ZNF268, ZNF30, ZNF300, ZNF300P1, ZNF354A,
ZNF559, ZNF600, ZNF644, ZNF684, ZNF700, ZNF708, ZNF711, ZNF766, ZNF804A, ZNF823, ZNF83, ZNF84, ZNF91, ZNG1F, ZRANB2, ZUP1, ZWILCH, ZZZ3

Study: GSE16962
